# NR0B1 knockdown 96h A549

Organism: Homo sapiens
Source: Enrichr library L1000 Kinase and GPCR Perturbations
Set type: genes differentially expressed after knockdown, knockout, mutation or overexpression of the named gene
Resource: https://clue.io/

Up-regulated or higher (300):
AAMDC, ACKR4, ACOXL, ACSL6, ACSS3, ADCY9, ADRA1B, AFAP1, AFF2, AGBL3, AKIRIN2-AS1, AMELX, ANKRD34C, ANKRD36BP2, AP4E1, ARHGEF15, ASIP, ASTN1, ATF6, ATG12, ATP1B4, ATP5F1A, B3GNT3, BBS7, BBS9,
BCAN, BPESC1, BPGM, BTN2A3P, C14orf93, C8orf44, CACNA1G, CACNA1S, CASQ1, CATR1, CBX8, CCDC121, CCDC88A, CCZ1, CD1C, CDC40, CDY1, CFAP68, CFAP74, CHRNB3, CHRNB4, CLCA3P, CLCN4, CLN8, CMKLR2,
COQ8B, CPQ, CRYBA1, CSRP1, CSRP3, CYP2J2, CYSLTR1, CYTH4, CZIB, DELE1, DESI1, DGCR6L, DHRS7, DNAJC28, DYRK2, EDA, EDDM3A, EEA1, EIF3K, ELAC2, EVI5, EXOC6B, FAM135A, FAM13C, FAM174B,
FAM224A, FBXO4, FCGR1A, FGA, FLJ21369, FOXD3, FUT5, GABRA6, GAL, GCM2, GFI1B, GLP1R, GLRA1, GLRA3, GLRX, GNAT2, GNRHR, GON4L, GP5, GP6, GPALPP1, GPR52, GSC2, GTF3C5, H2BC11,
H2BC17, HCRTR1, HEATR6, HEXA-AS1, HFE, HHIPL2, HNRNPA3P1, HOXA2, HRH4, HS3ST1, HSD3B1, ID2B, IFNA16, IL21, IMPG1, INVS, IQCH, ITGB1, KCNQ1, KIF3A, KLHL35, KLRC3, KRT35, LCOR, LDHAL6B,
LEFTY2, LHCGR, LINC00837, LLPH, LOC100127886, LOC100130741, LOC100294145, LOC100505960, LOC1720, LOC51145, LPL, LTK, MAGEB4, MAP1LC3B, MAP4K3, MAPK13, MCF2, MCF2L-AS1, MCF2L2, MEP1B, MGC13053, MGC4859, MLNR, MOGAT2, MRC2,
MRPS18C, MSH4, MTMR8, MTNR1A, MTRF1L, MUC13, MUC3A, MYH1, MYH6, MYO7B, MYOZ2, MYT1, N4BP2L2-IT2, NAG18, NCOA2, NEB, NIT1, NKIRAS2, NMBR, NOTCH3, NPAP1, NPHP1, NPY2R, NRG2, OR2F2,
OR2J2, OR2W1, PAX1, PCDH11X, PCDH11Y, PCDHB17P, PCDHGA11, PDE4C, PDE6C, PGF, PHF20L1, PHKA2, PHLPP2, PKD2L2, PODNL1, PPARGC1A, PPEF2, PPP1R17, PPP4R2, PRO2012, PRO2964, PSG11, PSMA5, PTH, PTPRJ,
PTTG2, QTMAN, RAB9BP1, RALGDS, RAPSN, RARS2, RASGRP2, RAVER2, RBM12B, RFX3, RFXAP, RGS6, RPL13, RPL5, RPL7, RPL9, RPS14, RPS14P3, RRH, RSF1, RUNX1, SCAI, SCARB1, SCN7A, SEC24D,
SELENOP, SENP7, SGCD, SIDT2, SIGLEC6, SKI, SLA, SLC10A2, SLC25A31, SLC28A2, SLC4A10, SLC4A5, SLC5A12, SLC6A5, SNX16, SNX7, SPACA1, SPICE1, SPINK1, SPO11, SPRR3, SYCE1L, TAF11, TAS2R14, TAS2R8,
TBC1D30, TBX1, TBX5, TCAF1, TDRD1, TDRD3, TEP1, TEX13B, TEX15, THAP9, TIGD6, TIMM17A, TIMM50, TJP3, TMA7, TMEM254, TNFAIP1, TNFRSF11A, TRADD, TRAF3IP2, TRAPPC13, TRIM10, TRIM27, TRMT44, TSPAN2,
TSPAN32, TUB, ULBP1, UTS2, VENTXP1, VHL, VRTN, WIF1, WNT2B, XYLB, ZC3H11A, ZC3H7B, ZNF205-AS1, ZNF214, ZNF268, ZNF280D, ZNF343, ZNF355P, ZNF391, ZNF471, ZNF674, ZNF770, ZNF780B, ZNF81, ZNF839

Down-regulated or lower (300):
CLSTN1, EPHA1, CACNG1, TOP3A, DOCK1, TBC1D10B, GLRX3, MAGEH1, PEX5, RAD51B, GTF3C3, TUBA3D, ARFGAP2, KLF12, ABCB7, SEMA6D, PTH1R, IKBKG, CDK2, TMCO1, CAVIN1, STEAP4, DYRK1B, TRAF3, ZNF574,
PROC, TTK, SERPINB3, KIAA0930, RAD51, TIMM23, GP2, HSPBP1, RNF40, SLC8B1, KAT8, UBA3, ZNF282, FOXRED2, GOLGA2P5, KLHDC10, LIG3, SEC14L4, MTRR, IFT56, ARRB1, GTF3C4, TYMS, MAFB, STAG3L1,
MAGEA11, MFAP1, THUMPD1, CAVIN3, CDCA8, POLR2E, GJB3, COL18A1, ATP6V0A4, LILRP2, POLD1, ZNF747, KRT32, FRMD8, CLTB, HOXC4, NFATC1, GDF15, CAV1, ERBB3, EBP, RPS24, MAB21L2, UTRN, SIPA1L3,
HRH3, SRRD, FKRP, SKAP1, SMG6, FRS3, TENT4A, ZFYVE21, AKAP11, PYCR3, SOCS3, CD44, CEP55, AGPS, TACC1, LOC81691, PARPBP, CHST3, KRT76, RAD54L2, RNF8, BCAP29, ID1, REXO4, CYCS,
PRPF19, LOC100507284, PTGIR, ACBD4, SAP130, ABCG5, SPEN, SPSB3, USP11, ADAM20, TRIP13, CAB39, MCM3, NVL, RNF31, EDN2, MARS1, MAMLD1, KIF1C, ATP13A3, RCE1, HTR1D, STXBP3, CD28, PCNA,
SH3GL1, GIT2, TPX2, C1orf159, ABI2, PPP2R5D, ZNF783, ASB6, RNPEPL1, CYREN, CHCHD2, CHAF1A, SNAP23, LSM5, VWA7, FZR1, ASAP3, CRY2, TMEM248, HMGB1, COPS8, C2orf72, SYNJ2, POP7, GPX1,
SHCBP1, MMP13, BPNT2, GPN2, TOP2A, ATP8A2, CDC37L1, FPR3, NUP93, ITGA10, YWHAZ, CHST12, MAP4K2, TRIB3, OTUD7B, UROD, TMEM106B, SLC22A2, PCBD1, PRSS1, ASPHD1, SYNGR2, ARHGAP33, RANBP2, PFN2,
SEC61A2, SPEF1, CSNK1G2, PHKA1, KRT38, INSL6, FOXM1, STK11, MRPS18A, CKAP5, PSMA2, ZMYM3, PGAM1, HMCES, ACP6, CARHSP1, GP9, GCGR, MLL4, PRKCH, CWF19L1, CA11, ARNT, ABCA7, LMO1,
LYZL6, PUF60, ATAD3A, SYDE1, RANBP1, GALNT2, INPP5E, H1-1, MLEC, TBL2, SLC25A40, CLBA1, TTC23, NABP2, GFRA3, ANP32A, ZNF536, KCTD17, NNT, B3GNT4, PSMC3IP, ATG13, SCARA3, MRM2, P2RY2,
RNF126, HTR7P1, ESPL1, IL2RA, UMPS, CNR2, GLB1L, ROS1, NPR2, SMARCC2, KPNA3, IRAK1, FAM234B, MECR, DCT, HOXB3, MEPCE, SMO, CNNM3, SPTBN2, ADCY1, DCAF11, MAP6D1, GOT2, OBI1,
CAND2, ORMDL2, MARCHF7, CDK5R2, NPIPA1, COQ2, SLC35C1, ECT2, CYP20A1, NSMF, PSMC3, ZBTB48, P2RX4, SP140L, SRC, IL24, TIMM10, SDAD1, APOBEC3C, IGFALS, TUBG1, ATP1A3, RXYLT1, C3orf52, TPI1,
GREB1L, TRIP12, CRYBB2P1, BTK, RCC1L, AGRN, PDCL, LEMD3, RAB3B, GGCX, POLE, SMAGP, PSMA4, TXNRD1, ZNF16, ZNF576, GFOD3P, KIF5C, MAPKAP1, PKMYT1, NUP160, TAF6, SRRM1, ZWILCH, PHF7
